Gene list: Dihydroartemisinin_Hs 766T
Species: Homo sapiens
Database: Harmonizome dataset Tahoe Therapeutics Tahoe 100M Perturbation Atlas
Description: Dihydroartemisinin perturbation in Hs 766T cell line (Tahoe Therapeutics)
Set type: drug perturbation
Association: gene-drug perturbation associations by differential expression of gene following drug perturbation
Measurement: gene expression by RNA-seq

Increased expression (100):
FLNB, ZC3HAV1, PLEC, MYH9, NAV2, GRB10, TRIO, PHLDB2, MTSS1, RIGI, NAMPT, MAP4K4, MCL1, SMAD3, PSD3, FLNA, AHNAK, RPL3, SPAG9, HIVEP2, NRIP1, ADAMTS16, INTS6, RBM39, FNDC3B,
PLS3, TNFRSF10B, DSCAM, TOP1, CTNNA1, LAMC2, H1-0, PALM2AKAP2, KDM6A, OGT, ANKRD11, LRRC49, ABTB2, MICAL2, RICTOR, HIVEP1, GARS1, KLF7, NCOA3, PPP1R15A, PICALM, CARS1, ANKRD33B, OGA, ERRFI1,
FNDC3A, AFAP1, PODXL, IARS1, SMG1, VCL, RNF19B, APLP2, FNIP1, ZNFX1, MDM2, MSN, PRELID2, KRT17, KIAA1217, CUL4B, SLC5A3, WARS1, TNIP1, CTNND1, B4GALT5, ACTN1, CLIC4, USP9X, MYOF,
CEMIP, ARFGEF2, MAST4, QKI, SOD2, HSPA9, ESYT2, IFIT2, NFKBIZ, PDLIM5, ASAP1, CPNE1, HNRNPA2B1, CAPRIN2, AARS1, ASAP2, JAK1, SQSTM1, NPTN, ADAM17, NFATC2, FOXO3, COPA, SLC38A1, UBR4

Decreased expression (100):
TIMP3, GAPDH, IL1RAPL1, B2M, DPYD, MT2A, HSP90B1, RPS6, PTMA, IGF2, CD55, TPT1, S100A10, RPS8, TMSB10, ENO1, HSPG2, ATP1B1, CAV1, HLA-B, RPS21, IFITM3, TMSB4X, FTL, IFITM1,
PDE4D, EMP1, RPS13, RPS25, PPDPF, RPLP2, S100A11, SULF2, TXNIP, SULF1, RPL35A, DOK5, HSP90AA1, STC1, ZMYND8, ADAMTS6, S100A6, CDK6, DKK1, FOXP1, PDIA3, PGK1, ANO1, S100A9, POTEF,
MARCKS, RPS19, VDAC1, RPS3, RPLP1, RPS24, RPS12, IFI6, FUT8, CD44, NUCKS1, RPL36A, RPL34, RPS14, RPL37A, CSTB, RPL8, ITGBL1, YWHAB, ALCAM, RPL31, RPL27A, ACTG1, ARPC5, EIF4G3,
RPL7A, RPLP0, HSD17B2, IGFBP4, P4HA1, SCD, PALLD, EPB41L1, ZFP36L1, S100A2, SPINK5, RPL37, CAV2, SH3BGRL3, RPL5, LMNA, ACTN4, IFI27, MTDH, TSC22D1, MAML2, PSMA7, RPS23, GNAS, HMGA1
